Gene list: CRCGN016_MCF10A.TP53.M_24H:I24
Species: Homo sapiens
Database: Harmonizome dataset Carcinogenome Chemical Perturbation Carcinogenicity Signatures
Description: succinic anhydride 11.27 um perturbation at 24 h in MCF10A.TP53.M (Carcinogenome)
Set type: small molecule perturbation
Association: gene-small molecule perturbation associations by differential expression of gene following small molecule perturbation
Measurement: gene expression by L1000 assay

Increased expression (10):
CCP110, ZNF586, CNRIP1, NOTCH1, TMEM50A, SRC, FGFR2, HYOU1, DOCK1, CAPN1

Decreased expression (12):
FASTKD5, BID, THAP11, AKR7A2, EZH2, DNAJB1, CAB39, KDM3A, MT1X, IFRD2, TXNDC9, PIPOX
